Gene list: CPC006 A375 6H-tyrphostin ag 1478-56.78
Species: Homo sapiens
Database: Enrichr library LINCS L1000 Chem Pert
Set type: genes differentially expressed after treatment with a drug or compound
Resource: https://clue.io/

Up-regulated or higher (51):
AKR1C2 ALDH7A1 ANP32A AP2S1 ASRGL1 C11orf71 C5 CALM3 CAV2 CBLL1 CCDC59 CCL25 CCND1 CDH3 CLEC4A CNTN1 CPED1 CTF1 DCAF10 DNAH9 ELAC2 ENSA EPOR FBXL12 FBXO9
FER FOXC2 FOXRED2 FSCN1 GRID2 HNF4G HSD17B11 JUN MAIP1 MNAT1 MPIG6B P4HA2 PLS1 PPARG PRCP PRKAG2 RPA2 SHB SLC19A4P TCERG1 TGFB2 THAP11 TRIM13 UBE2C VWA7
ZNF821

Down-regulated or lower (19):
- APPBP2 (amyloid beta precursor protein binding protein 2)
- EFHD1 (EF-hand domain family member D1)
- AOX1 (aldehyde oxidase 1)
- CDC14B (cell division cycle 14B)
- CEP97 (centrosomal protein 97)
- GABPB1 (GA binding protein transcription factor subunit beta 1)
- ENPP1 (ectonucleotide pyrophosphatase/phosphodiesterase 1)
- TMEM97 (transmembrane protein 97)
- CASKIN2 (CASK interacting protein 2)
- FAM234B (family with sequence similarity 234 member B)
- NPRL3 (NPR3 like, GATOR1 complex subunit)
- RUVBL1 (RuvB like AAA ATPase 1)
- B3GALT1 (beta-1,3-galactosyltransferase 1)
- CTNNAL1 (catenin alpha like 1)
- GAPDH (glyceraldehyde-3-phosphate dehydrogenase)
- BRCA2 (BRCA2 DNA repair associated)
- POP4 (POP4 ribonuclease P/MRP subunit)
- CALU (calumenin)
- PTPN1 (protein tyrosine phosphatase non-receptor type 1)
